Organism: Homo sapiens
Source: Enrichr library LINCS L1000 Chem Pert
Set type: genes differentially expressed after treatment with a drug or compound
Resource: https://clue.io/

Up-regulated or higher (135):
FILIP1L, SIDT2, HBP1, FADS3, TCF4, HBB, GPC1, SYNPO, C1S, OLFM1, IGFBP3, SELENBP1, RUNX1T1, COLEC12, CLIC3, CAPN1, PDLIM1, NTS, CFB, YPEL5, TFPI2, PHACTR2, MLLT11, COL5A2, CITED2,
WNT5A, HSPB8, HMOX1, CYB5A, ABLIM1, NUPR1, NPIPB3, RPS6KA2, VAMP1, AOPEP, TFPI, FOXO4, CRYAB, HLA-DQA1, FHL1, SOX4, PELI2, ICAM1, NXN, TNNC1, SERPINB9, TRIM16, ABHD4, RHOQ, ACKR3,
FYN, STXBP2, ASS1, NEFL, DUSP1, MKNK2, TGFBR3, GJA1, SCGB2A2, SORD, EHD3, RHOB, GLUL, LBH, PEX11A, CADM1, GSTM3, MAGED2, TSPAN13, H2AC6, RGS5, AKR1C1, MMP19, MUC1, EPAS1,
SERPINF1, MBNL2, GNAI1, CYP4B1, BTG1, GATA6, CUX1, SOD2, CD36, MATN2, IL32, SPON2, OLFML2A, FGG, PIK3C2B, CLU, RARRES2, LIMCH1, SFTPC, WDR7, NEAT1, STON1, TPM2, TPM1, TRIM29,
GSN, IFI27, LOC100505650, CXCL2, EFNA1, RPL31, CCNG2, MAF, TENT5A, KLHL24, PLPP1, BCL6, MYLK, LUM, BTG2, PNRC1, ATF3, SLPI, CBLB, ADAMTS1, FBLN1, SFTPD, TM7SF2, TMEM47, SCGB1D2,
CD55, IDH1, AKR1C2, ARID5B, AKR1C3, TCEAL9, FAM114A1, FLRT3, NEFH, BAMBI

Down-regulated or lower (97):
- PHLDA2 (pleckstrin homology like domain family A member 2)
- ETV5 (ETS variant transcription factor 5)
- PSRC1 (proline and serine rich coiled-coil 1)
- NIBAN1 (niban apoptosis regulator 1)
- MALL (mal, T cell differentiation protein like)
- NT5E (5'-nucleotidase ecto)
- PDE4B (phosphodiesterase 4B)
- USP1 (ubiquitin specific peptidase 1)
- MCM10 (minichromosome maintenance 10 replication initiation factor)
- CBFB (core-binding factor subunit beta)
- UBE2S (ubiquitin conjugating enzyme E2 S)
- H2AX (H2A.X variant histone)
- JMJD6 (jumonji domain containing 6, arginine demethylase and lysine hydroxylase)
- SPRY2 (sprouty RTK signaling antagonist 2)
- NPY (neuropeptide Y)
- MCM3 (minichromosome maintenance complex component 3)
- PLK1 (polo like kinase 1)
- NET1 (neuroepithelial cell transforming 1)
- MYBL1 (MYB proto-oncogene like 1)
- SCML1 (Scm polycomb group protein like 1)
- RRM2 (ribonucleotide reductase regulatory subunit M2)
- ATAD2 (ATPase family AAA domain containing 2)
- LIG1 (DNA ligase 1)
- S100B (S100 calcium binding protein B)
- PHLDA1 (pleckstrin homology like domain family A member 1)
- SDC1 (syndecan 1)
- DUSP6 (dual specificity phosphatase 6)
- MAD2L1 (mitotic arrest deficient 2 like 1)
- POSTN (periostin)
- NETO2 (neuropilin and tolloid like 2)
- HELLS (helicase, lymphoid specific)
- CA2 (carbonic anhydrase 2)
- CA12 (carbonic anhydrase 12)
- ARHGDIB (Rho GDP dissociation inhibitor beta)
- FABP7 (fatty acid binding protein 7)
- TYMS (thymidylate synthetase)
- CDK1 (cyclin dependent kinase 1)
- EVI2B (ecotropic viral integration site 2B)
- PNP (purine nucleoside phosphorylase)
- AURKB (aurora kinase B)
- MCM5 (minichromosome maintenance complex component 5)
- TOP2A (DNA topoisomerase II alpha)
- MCM4 (minichromosome maintenance complex component 4)
- PRIM1 (DNA primase subunit 1)
- SLC20A1 (solute carrier family 20 member 1)
- IGFBP2 (insulin like growth factor binding protein 2)
- UBE2C (ubiquitin conjugating enzyme E2 C)
- AK4 (adenylate kinase 4)
- DEFB1 (defensin beta 1)
- CHST11 (carbohydrate sulfotransferase 11)
- HES1 (hes family bHLH transcription factor 1)
- ZWINT (ZW10 interacting kinetochore protein)
- HOXB7 (homeobox B7)
- SOX9 (SRY-box transcription factor 9)
- FOSL1 (FOS like 1, AP-1 transcription factor subunit)
- ASF1B (anti-silencing function 1B histone chaperone)
- SPRY4 (sprouty RTK signaling antagonist 4)
- RAD51 (RAD51 recombinase)
- F2RL1 (F2R like trypsin receptor 1)
- CHI3L1 (chitinase 3 like 1)
- DUSP4 (dual specificity phosphatase 4)
- TGFA (transforming growth factor alpha)
- TFAP2C (transcription factor AP-2 gamma)
- MMP1 (matrix metallopeptidase 1)
- SPP1 (secreted phosphoprotein 1)
- GINS2 (GINS complex subunit 2)
- GGH (gamma-glutamyl hydrolase)
- RPIA (ribose 5-phosphate isomerase A)
- MKI67 (marker of proliferation Ki-67)
- DBF4 (DBF4-CDC7 kinase regulatory subunit)
- HMGB2 (high mobility group box 2)
- EREG (epiregulin)
- DTL (denticleless E3 ubiquitin protein ligase adapter)
- FXYD2 (FXYD domain containing ion transport regulator 2)
- CCND1 (cyclin D1)
- CBR3 (carbonyl reductase 3)
- ADRB2 (adrenoceptor beta 2)
- GTSE1 (G2 and S-phase expressed 1)
- CDC6 (cell division cycle 6)
- MYBL2 (MYB proto-oncogene like 2)
- STX1A (syntaxin 1A)
- GINS1 (GINS complex subunit 1)
- CDC25A (cell division cycle 25A)
- MYO10 (myosin X)
- NUSAP1 (nucleolar and spindle associated protein 1)
- ETV1 (ETS variant transcription factor 1)
- PLAT (plasminogen activator, tissue type)
- CKLF (chemokine like factor)
- CXCR4 (C-X-C motif chemokine receptor 4)
- ANO1 (anoctamin 1)
- CDCA4 (cell division cycle associated 4)
- HBEGF (heparin binding EGF like growth factor)
- MCM7 (minichromosome maintenance complex component 7)
- S100A7 (S100 calcium binding protein A7)
- CDC45 (cell division cycle 45)
- FOXG1 (forkhead box G1)
- SHCBP1 (SHC binding and spindle associated 1)

Gene set: LJP005 MDAMB231 24H-PD-0325901-1.11
